Organism: Mus musculus
Source: Enrichr library Gene Perturbations from GEO
Set type: genes differentially expressed after knockdown, knockout, mutation or overexpression of the named gene
Resource: http://www.ncbi.nlm.nih.gov/geo/

Up-regulated or higher (267):
Ier3 Mela Mreg BC035947 Rps26 Gm3579 Tspo Zdbf2 Manf Igk-V1 Fgfr3 Per2 Cyp4b1 Tet2 Gm2192 Bex1 Cyp24a1 Snora20 Zfp74 Alas2 Npy6r L2hgdh Slc35b1 Snora30 Adh1
Hcar2 Sae1 Osgin1 Lilrb4b Nat8f2 Slc23a3 Apoe Cxcl2 Gm4832 Jchain Snora44 Rhobtb1 Pnma8b Hspa5 Plekhb1 Snora24 Mthfd1l Gdpd3 Ube2l6 Defb29 Nat8f7 Cox4i1 Eef1b2 Serpina3n Dmrt2
Thbs4 Slc17a3 Rps12 Ighm Slco1a8 Cyp27b1 Gria3 Rpl24 Gm3892 Slc7a13 Igkv6-15 Hyou1 Il1b Nrep Or4k47 Slc25a20 S100a9 Ndn Gda Rpl7 Prg4 Ppp1r11 Sftpd Dpys Ang
Rorc Vaultrc5 Pou2af1 Ube2o Havcr1 Snord14e Krt86 Cyp4a12a Snord118 Tmem150a Ltc4s Cd52 Mgst1 Snord15b Rs5-8s1 Snora61 Spta1 Cox6b2 Ucp2 Or5g9 Olfml1 Ear2 Il1r2 Nat8f5 Ighg3
Gadd45g Snca Rnf24 Pigr Klk1b22 Snora70 Rprl1 Pigyl Hmgcs2 Xbp1 Timp1 Rbm11 Cfap77 Rps3a1 Mogat1 Slco4c1 LOC637260 Emp3 Rplp0 Saa3 Lyz2 Or8s8 Cry1 Snord3b4 Ccl8
Fabp1 Cyp2d9 Or5p68 Nkain1 Mir92-1 Bpgm Zfp947 Mturn Ak4 Acod1 Slc6a15 Arg1 Cebpd 4933409K07Rik Rps29 Cdh10 Abcb1a Bloc1s3 Acot1 Igkv1-117 Ighv1-72 Snord116 Snora75 Cxcl13 Ifi44l
G0s2 Snora69 Nfil3 Igkv6-23 Ces1d Noct Cyp4a12b Sult6b2 Mir703 Fkbp5 Cox7a2l Hmgn2 Gm3893 Nqo1 Pea15a Abcb1b Rny1 Snora74a Klk1b8 Snora31 Rps28 Col27a1 Cxcr2 Rarres2 Snord3a
Alox5ap Prcp Ptgs2 Ighv1-26 Gypa Blvrb Rprm Rnu2-10 Paqr7 Hoxc4 Cyp2d22 Tmem238 Igkv9-120 Mir23b Cish Nuak2 Igkv4-59 Gm21953 Cnpy1 Rnu12 Plac8 Igkc Cd53 Irf2bpl Hdc
Atp5mg Snhg17 Snord14d Ighv3-6 Igkv8-19 Or5b106 Fpr1 Ccl3 Slc29a1 Prr23a1 Igha Rps3 Apol7c Gm5779 LOC435333 Slc25a25 Snora33 Prnp Serpina6 Galnt18 BC018473 Npy Epo Tnfrsf10b Ppbp
Nat8 4930578G10Rik Acadl Ca11 Hp Rpl5 Slc22a12 Rprl3 Krtcap2 Fahd2a Igk-V28 Acnat2 Ces1e Isg20 Rnu1b6 Rnf7 Tnfaip8 Apoc2 Lcn2 Klk1b7-ps Kcnk5 Rn4.5s S100a8 Tmem178 Ahsp
Tnf Snora62 Trim10 Crip1 C3 Tent5c Plek Rpsa Adamts15 Rps27a Nat8f6 Clec4e Or6c8 Piga Pf4 Retnlg Tgm1

Down-regulated or lower (333):
2210408I21Rik, 2410024N13Rik, 9030619P08Rik, AA388235, AA987161, Abca1, Abcd2, Abi3bp, Ace, Acsm5, Adamts5, Adgrg3, Adipoq, Agmo, Akap19, Akr1c18, Alb, Angpt1, Angpt2, Angptl3, Anp32-ps, Aph1c, Apmap, Apobec2, Arhgap11a,
Arl6ip6, Armh4, Atp4a, B3galt2, B4galt6, Bbox1, BC023105, BC067074, Bcl6, Bhlhe41, Bivm, C1galt1, C1qtnf3, Ca3, Ca5b, Calb1, Capg, Cpb2, Catspere2, Cd55, Cd59a, Cd59b, Cdc42ep3, Cdh11, Ceacam1,
Ceacam2, Cfd, Chrdl1, Churc1, Ciart, Cidec, Cldn1, Clec2h, Cmbl, Colec12, Cops8, Cox8b, Ctns, Cxcl14, Cyp2d12, Cyp2f2, Cyp4f14, Cyp51, Cysltr2, D3Ertd751e, D630023F18Rik, D630029K05Rik, Dbp, Ddc, Depp1,
Dio1, Dipk1a, Dock9, Dpep1, Dpp4, Dpt, Dtwd1, Ech1, Ecm2, Eif1a, Erbb3, Esm1, Etv1, EU599041, Eva1a, F13b, F5, Fa2h, Fabp4, Fabp7, Fads1, Fam110c, Fasn, Fbxl21, Fbxo21,
Fbxo47, Fgd4, Fgf9, Fnip2, Gabrb3, Gbp11, Gbp2, Gbp4, Gdpgp1, Gem, Gfra1, Ggct, Gimap4, Gimap5, Gm128, Gm13375, Gpat3, Gpx6, Gsk3a, Gtf3c2, Gvin-ps6, Gvin1, Gys2, H1f2, H1f3,
H2-T23, H2-T27, H2ac6, H3c15, Herc6, Hhip, Hmgn5, Hpd, Hsd17b14, Hsd17b2, Ica1, Idi1, Ifi203, Ifi209, Ifi213, Ifit1, Ifit2, Ifit3, Ifit3b, Ift70a2, Igf2, Igfbp1, Igfbp3, Iigp1b, Inmt,
Inppl1, Irak2, Irs1, Itih5, Jmy, Kap, Kazn, Kcnh1, Kcnt2, Kif23, Klhl24, Lamtor3, Lgals6, Lin52, Lix1l, LOC100048884, Lpl, Lrat, Lrmda, Lrrc28, Lrrc8b, Lsm8, Ly6f, Ly96, Lyset,
Manea, Marcks, Mcts1, Mettl27, Mgat4a, Mir301b, Mir30e, Mir32, Mir340, Mmut, Mgat2, Mospd1, Mospd2, Mt2, Mup2, Mup4, Mup6, Mup7, Nmi, Nabp1, Ncam2, Negr1, Nfu1, Nphs2, Nr1d1,
Nsdhl, Nucb2, Nudt10, Ocln, Odad1, Id3, Or5ak4, Or8b53, Paip1, Pcolce2, Pcsk6, Pcyox1, Pgpep1l, Phyhip, Pik3c2a, Pla2g5, Plac9, Plau, Pop4, Prkar2b, Prrg4, Qpctl, Rab27a, Rai14, Rdh11,
Rell1, Retn, Retnla, Rhobtb2, Rpa3, Rragd, Rtp4, S100g, S1pr1, Sarnp, Sc5d, Scd1, Scgb1c1, Scn7a, Sec14l3, Serpina1c, Serpina1d, Serpina1f, Sgce, Sgk2, Sh3yl1, Shroom4, Slc14a2, Slc18a1, Slc22a14,
Slc22a26, Slc22a30, Slc22a7, Mup1, Slc2a12, Slc34a3, Slc38a4, Slc4a7, Slc6a19, Slc7a8, Slc8a1, Slc9a2, Slco1a4, Sms, Snord61, Snrpb2, Sostdc1, Spc25, Sprr2a1, Sprr2a2, Sprr2e, Ston1, Stxbp5l, Sucla2, Svep1,
Swt1, Sycn, Syne4, Syt17, Tbc1d24, Tc2n, Tceal1, Tgtp1, Thnsl2, Thrsp, Tlr7, Tmem178b, Tmem254, Tmem260, Tmem86a, Tmem97, Tnc, Trappc2, Trim12a, Trim13, Trim30d, Trim5, Trpm6, Ttc8, Ttpa,
Ttr, Tyw5, Uggt2, Ugt3a1, Upp2, Uprt, Uqcrb, Urb2, Vat1, Vma21, Vmn1r18, Vmn1r19, Vmn1r20, Vmn1r201, Vmn1r34, Vmn1r6, Vps35l, Wfdc16, Xlr3b, Xlr5a, Xylt1, Zc3h12c, Zfp1006, Zfp109, Zfp27,
Zfp51, Zfp758, Zfp930, Zfp938, Zfp945, Zfp974, Zim1, Zup1

Gene list: Mut KO mouse GSE41044 sample 2986
Study: GSE41044
